# ETOPOSIDE

Organism: Homo sapiens
Source: PTMsigDB
Category: sites that change under a treatment, curated by PhosphoSitePlus

Proteins with sites that go up (10):
- CDK1 (cyclin dependent kinase 1): Y15 up; PMID 15964826, 15674326, 19933706
- CHEK1 (checkpoint kinase 1): S345 up; PMID 14681223, 15674326, 17276342, 17015476, 18927589, 20188555 and 2 more
- E2F1 (E2F transcription factor 1): S364 up; PMID 12717439, 22184068
- H2AX (H2A.X variant histone): S139 up
- MAPK14 (mitogen-activated protein kinase 14): T180 up; Y182 up; PMID 15674326, 20871633
- MAPK8 (mitogen-activated protein kinase 8): T183 up; Y185 up; PMID 19783996, 20921231
- PRKDC (protein kinase, DNA-activated, catalytic subunit): S2056 up; PMID 15677476, 19351595
- SMC1A (structural maintenance of chromosomes 1A): S966 up; PMID 17015476, 18620545
- TP53 (tumor protein p53): S20 up; S37 up; S46 up; S6 up; PMID 15140942, 15471885, 16377624, 14517211, 14612532, 9744860 and 2 more
- TRIM28 (tripartite motif containing 28): S473 up; PMID 21851590, 26158765
